Organism: Homo sapiens
Source: Harmonizome dataset GEO Signatures of Differentially Expressed Genes for Gene Perturbations
Set type: gene perturbation
Association: gene-gene associations by differential expression of gene A following perturbation of gene B
Measurement: gene expression by microarray

Increased expression (248):
ACTG1, AGFG1, AGR2, AHR, ALDH4A1, ALG5, ALOX5AP, ANKRD1, ANKRD36B, AP1S2, ARF6, ARL2, ARPP21, ART3, ATG9A, ATOX1, B3GALT2, BAMBI, BARD1, BASP1, BCL11A, BMP15, BMP2, C5AR1, CA2,
CACNA1G, CASR, CCN2, CCNA1, CD244, CD48, CD82, CHRND, CIDEB, CITED1, CKAP4, CLEC4A, CLIP4, CLN6, CMKLR1, COL6A3, COX15, CPEB1, CPNE3, CRK, CSNK1G1, CTSA, CUEDC2, CXCL10, CYP1B1,
CYP26B1, DKK2, DNAJB2, DOCK4, DPPA4, DUOX2, DUSP8, DYNLRB1, E2F8, EFR3B, EIF3K, ELF1, ENOX2, ENPEP, EPHX1, ESRRG, EXOC5, F8A1, FAM76A, FCER1G, FGFR2, FOXI1, FSTL4, FUT5, G6PD,
GABRA4, GARS1, GATA2, GCA, GGT5, GJB1, GMFG, GNG11, GPR153, GPR18, GPRC5C, GRM2, GSN, GTF3A, GUCY1B1, GUCY2D, H1-0, HCFC2, HECTD3, HINT1, HLA-DMA, HMOX1, HNRNPA3P1, HOXC6, HPSE,
HSBP1, HSD11B2, HSD17B10, HSPB2, HTR2C, ICOS, IFRD2, IL18, INO80B, INPP5A, KAT2B, KCTD14, KDM5A, KIAA0319L, KIR2DL3, KIT, KLF10, KLHL36, KLK12, LARP1, LAT, LBH, LEPROTL1, LGALS4, LIMA1,
LOC647859, LTBP3, LZTS1, MAGEF1, MAN1A2, MAP3K14, MAP4K3, MARCHF3, MEGF6, MFAP5, MMD, MMP2, MMP9, MT2A, MTMR9, MX1, MX2, MYO10, MYO1C, NACC2, NEK3, NIPBL, NOD2, NOP10, NOP14,
NPY, NQO1, NTAN1, NUAK1, NUP58, NUPR1, NXN, ONECUT2, OPRD1, OR7C2, OTUB2, PAPSS1, PCDHGB5, PCYOX1L, PDE9A, PFKFB1, PHACTR4, PI4KA, PI4KB, PLLP, PMEPA1, PNPLA6, POLD1, POMZP3, PRDM13,
PROCR, PRODH, PSCA, PSD, PSMD12, PSMD9, PTCD3, PTCH2, PTPRE, PTX3, PUS7, QSOX1, RAB26, RAB33B, RAB3B, RALBP1, RAP2C, RBMX2, RCBTB2, RFX1, RHBDL1, RNASE3, RPL21P68, RPS6KA2, RSL24D1,
SCG3, SDC4, SEC61B, SECTM1, SERPINF1, SERPINI1, SGK1, SH2B3, SLC22A5, SLC2A10, SLC31A2, SLC36A1, SLC7A11, SLITRK5, SLPI, SMAD7, SMAD9, SNX15, STARD13, STAT4, STIMATE, SUMO2, SUSD6, SV2B, TCEAL1,
TGFB2, THAP10, TLR5, TM6SF1, TMEM158, TMEM186, TNFRSF11A, TNKS, TNNT1, TOM1, TSBP1, TULP4, TUT1, TWSG1, VDAC1, VGLL1, VPS52, WDR4, ZCCHC4, ZHX2, ZNF195, ZNF253, ZNF408

Decreased expression (237):
TSPAN3, CCNG2, RIT1, FZD6, PARP1, SCAMP1, NAA80, PPP1R3C, KRT13, LANCL1, PPBPP2, IL32, PHOX2B, CDC23, DARS2, NUP210, FLNB, TM2D1, ST18, PNLIP, NFE2, S100A13, SIRPB1, TFDP2, CANX,
SCD, CD38, GOLGA8A, TBCE, TNF, SLC35E2A, REXO4, SIT1, DHCR7, CX3CR1, MPO, WDFY3, SLC39A1, FAP, DAAM2, RRM1, FADS1, CDC6, RGL2, TM7SF2, ZFHX3, ACSL4, FHL3, TAX1BP1, GSK3B,
DOCK9, TAF1D, SH2D2A, TAPBPL, FDFT1, ALDH1A3, CNOT6, GALNT12, SLC29A2, RBKS, ZNF12, SREK1IP1, TAF4B, HSPA4L, BAG2, KCNQ2, CELF2, SEL1L3, SQLE, CCNT1, SRGAP3, MANF, PKIG, MFAP4, PECAM1,
PIKFYVE, EGR3, ADORA2A, IL7R, MAGI1, ECHS1, UBE2N, GET1, PSMA2, ATP9A, EPB41, ZNF80, ACAT2, RUNX1-IT1, KCTD12, PVT1, IGLV6-57, DCBLD2, FAM3C, FOXG1, PAAF1, MTREX, RNF38, RAP1GAP2, UTP11,
DXO, FADS2, MCM4, AIMP1, AGPAT5, PWP1, GRIN1, BRIP1, ADAM29, TM7SF3, SNW1, CD177, MED21, ITGA4, UBE2J1, DYNC1I1, ZNF227, N4BP1, KRT18, IRF2BP1, SRGAP2, RAX, IMPA1, GJA1, SH3GLB1,
GCKR, ZNF20, EXOC3, TGIF1, CHD3, DCTN6, SFTPC, SKP2, ACP3, ADAM9, SPIB, WDR74, DAP, SEMA6D, MRGBP, MAP3K2, ADCY2, HMGCS1, TSPOAP1, POLA2, SLC11A2, OSGIN2, SPHAR, METTL8, STEAP4,
AHSG, PDCD4, CORO7, TRAP1, ARMC9, DLEU2, PIP4K2B, AGXT, CNOT1, AIFM1, ISYNA1, P4HA1, SULT1C2, ANXA4, GNA13, PTGER2, FIG4, SEMA3F, GAPDHP66, OSBPL7, HSPA6, GUCA1B, ADIPOQ, SMG7-AS1, MUS81,
ICAM5, CPLX2, THG1L, SAMD4A, RFC5, GP5, FBP1, AP4M1, NUP155, SHISAL1, GCH1, CNGA1, C8orf33, ALDH5A1, ADAMTSL4, TBC1D30, RAPGEF5, DYRK1A, DEF8, RPS9, KIRREL1, SORD, SLC46A3, SNRNP70, KIFBP,
H4C7, MAFF, ATP6V0B, PTK2, RGS19, ANKRD2, SCN9A, DOC2B, ACSL1, DROSHA, DDN, CEACAM6, GPR20, PNLIPRP1, ASB7, NEIL3, NT5C, ATP5PD, AZU1, LRTOMT, STUB1, FGFR3, GADD45G, KNG1, KRT18P27,
PRPS1L1, EGR1, PRRC2C, EIF1AY, GLYAT, TPD52L2, FGF16, DPEP3, GNG4, ASF1A, FRAS1, MRPL18

Gene set: GSK3B_KD_GDS4305_181_human_MOLM-14 myeloid leukemia cell line
Study: GDS4305
Link: http://www.ncbi.nlm.nih.gov/geo/query/acc.cgi?acc=GDS4305
